Set: GSE149075_8_v_5_foxa2_mouse
Species: Mus musculus (genes given as human orthologs)
Database: Harmonizome dataset RummaGEO Gene Perturbation Signatures
Description: rna seq wt gw4064 veh liver age 8 12 weeks vs rna seq foxa2 ko t09 liver age 8 12 weeks (RummaGEO, )
Study: GSE149075
Link: https://rummageo.com/term-search?q=GSE149075
Set type: gene perturbation
Association: gene-gene perturbation associations by differential expression of genes across RNA-seq samples from NCBI GEO
Measurement: gene expression by RNA-seq

Increased expression (374):
AARD ABCA1 ABCG1 ABCG5 ABCG8 ABHD11 ABHD6 ABLIM1 ACAA1 ACO1 ACP5 ACSL3 ADAM11 ADAM12 ADRA1B AFMID AHCY AK2 AKT2 ALAS1 ALDH4A1 AMPD1 ANKRD33B ANKRD40 ANXA11
ANXA6 APOC3 APOE AREL1 ARF5 ARHGEF7 ARL4D ASAP3 ASPDH ATG16L2 ATIC ATP5MC2 ATP6V1G1 AZIN1 B4GALT5 BAZ1B BHLHE40 BKGD BST2 C6orf132 C6orf62 C9orf152 CACNA1D CADM1 CAPN12
CCDC152 CCT7 CDC42EP4 CDC45 CDK18 CDS2 CENPW CERT1 CHD3 CHDH CHST13 CIAO2B CISD1 CLMB CMIP CMTM4 CNBP CNDP2 CNN3 COQ10B COQ8A COTL1 CRAT CRIM1 CRYGN
CYP26A1 CYP26C1 CYTH4 DACT2 DCAF11 DCLRE1A DDAH1 DDT DEDD2 DHRS9 DIPK2A DISP2 DLEC1 DLL1 DNAJA2 DNAJC13 DNMBP DOCK8 DOK5 DOP1B DVL1 DVL2 DYNLL2 EBNA1BP2 EDEM1
EHD3 EHHADH ELMOD3 EMC8 ENTPD5 ETFBKMT EVC FADS2 FAM13A FAM20B FAM221B FAM81A FAS FBXO3 FEZ2 FGGY FHOD3 FKBP8 FLII FLOT2 FMO5 FNDC7 FOXJ2 FOXO3 FRRS1
FTL FXR2 GART GCC1 GCH1 GGCX GGT6 GHITM GLRX GLT1D1 GM2A GMNN GOLIM4 GORASP1 GPAT4 GRB7 GRIK2 GRIP2 GSAP GSR GSTT1 GTPBP3 GTPBP6 GYPC H2AC19
HDAC6 HDDC3 HDGF HES6 HGD HNF1A HPN HSD17B11 HSPA14 HSPA1A HSPA2 HYPK ILF2 ILK INMT IPMK JPH1 KCMF1 KCNA2 KCTD9 KDM4B KIAA0319 KIAA1671 KLF10 KYAT1
L3HYPDH LAS1L LDHD LDLRAD4 LDLRAP1 LIMA1 LMNB2 LPCAT3 LPIN2 MAL2 MAP3K13 MAP3K14 MARF1 MB21D2 MBD3 MCL1 MFN2 MID1IP1 MIEF2 MIMS1 MINDY1 MINDY2 MINDY4 MKLN1 MKNK2
MLF2 MLIP MLXIPL MNT MOCOS MORC3 MRTO4 MSMP MYBBP1A MYLIP NAA25 NAB1 NAMPT NDRG2 NEK9 NELFCD NES NFE2L1 NHERF1 NHLRC2 NINJ1 NKX2-6 NOP16 NPLOC4 NQO2
NR2C1 NR6A1 NRP2 NUP54 ORMDL3 P2RY1 PAK1IP1 PAPSS2 PARD3 PCOLCE2 PCYT2 PDE4A PDE4C PDK2 PDP2 PDXDC1 PDZK1 PGK1 PGPEP1 PHB1 PHF1 PI16 PICALM PIH1D1 PIP4P1
PITPNM2 PKD2L1 PLA2G12A PLA2G15 PLA2G6 PLOD1 PNPLA5 POR PPIL1 PPL PPP1R15B PPP5C PROCA1 PRSS53 PSMA6 PSMC2 PSME2 PTPA PWP2 PYCR3 RAB20 RAB9A RABAC1 RABGGTA RARB
RBBP8 RLF RNF145 RNF186 RNF19B RNF214 RNF24 RNF5 RNPEP RPL11 RPL12 RPL18 RPL27 RPL31 RPL35 RPL36AL RPL5 RPRD1A RPS14 RPS17 RPS27A RPS3 RUSC2 SAMM50 SAR1B
SARAF SDC3 SEC14L2 SEC61G SEL1L3 SEMA4G SFT2D2 SH3GLB1 SH3YL1 SHMT1 SIMC1 SLA2 SLC15A4 SLC22A3 SLC25A37 SLC25A39 SLC25A42 SLC35E3 SLC36A4 SLC52A2 SMARCA2 SMDT1 SMG5 SMPD3 SNRK
SNX22 SPRING1 SPRYD7 SQSTM1 STK40 STRAP SUMO1 SUPT6H SYMPK SYNE2 TGFBR2 THOC5 TIMM13 TK1 TMC3 TMC6 TMCC3 TMEM135 TMEM150A TMEM268 TMEM51 TMEM86A TOM1L2 TOR1A TOR1B
TPCN1 TRAF4 TREM2 TRIOBP TTC17 TXNRD1 UAP1 UBP1 ULK4 UPP2 UROC1 USP1 USP10 USP12 USP50 VAC14 VAPB VCL VPS37B WFDC1 WHAMM XYLB YKT6 YPEL5

Decreased expression (196):
ALCAM CAMK1D ERBB4 TEX54 SERPINF2 IWS1 LARS2 PROX1 NPHP1 INCA1 OAZ3 RASGRF1 ST6GAL1 SLC34A2 MMP14 PACRG CROT FOXA3 PLPP5 DEPDC1 SLC25A25 KYNU SLC30A4 ELF5 C1RL
CEP89 PPIP5K2 ZDHHC21 SPATA7 SLC16A6 RBMS1 SLC26A4 ALOX15B NUP210 KDELR1 UPK1A PLAAT1 OCSTAMP CFAP46 SPAG6 CLDN2 FAABTP C6 LGALS8 KLHDC8A HGSNAT IFRD1 GRIA3 THEM4 TIMELESS
LRP5 CAMK2B NCALD CAPRIN2 AP3M1 HGFAC TCF7L2 UNC13D BCHE CSNK1G3 TARM1 NUDCD1 GAL3ST4 PNLDC1 PLEKHB2 PKD2 PFKFB1 TMEM69 TMEM266 DPY19L1 IDI1 DAO B4GALNT1 RNASE4 TMEM165
MICAL2 HLCS KCNK10 LDLRAD2 CALD1 TBCK RAB4A MTNR1A ST3GAL4 MACIR ACOT6 RUFY2 PPP1R3C SFXN4 BCAP29 APOA1 TMEM184C SLC38A6 CATSPERZ DCHS2 CAPN11 FOXA2 IGSF11 TMEM179 MICU2
DNAI1 SRI SLC6A15 DPY19L3 MIA ENHO PARP2 USP6NL PTPN4 DNMT3B NAP1L1 PIGN SCAMP1 GPER1 EPS8L2 LYPD1 TAOK1 SCARA5 MYO1B NECAB1 CERKL RBP7 CHIC1 SLC1A2 CHD7
CARD6 IKBKE ALAS2 ZNF582 CFAP69 DISC1 PLG OMD APOH ADRB3 POMK ARHGAP5 SAMD15 PPIB FOXP1 PKIB TTPA SLC66A1 AGT TCEAL8 ZNF800 SLC30A10 SORBS3 ZNF213 LGALS12
ARFGAP2 HAO1 BLNK SLC4A4 TP53INP2 IGF1 ALDOB OR9A2 SLC35H1 ARHGAP18 DBNDD2 ZC3H12D MSMO1 TMEM72 ZBTB37 SERPINA7 ATP8B4 MAP3K2 ANAPC4 DLGAP1 HCRTR2 AMT IVNS1ABP PPP3CC ANG
UBR1 RC3H2 ABCA5 RNF217 C11orf52 ERG28 SLC17A4 ADORA1 KCNMB4 ODAD3 CYP8B1 SMOC1 SFPQ TSPAN9 RASL11B BBS1 PIWIL2 SGIP1 MME NRIP3 PRRG1
